CPC005 A375 6H-amyleine hydrochloride-10.0
Homo sapiens, Enrichr library LINCS L1000 Chem Pert

Set type: genes differentially expressed after treatment with a drug or compound
Resource: https://clue.io/

Up-regulated or higher (31):
IKBKB, COL16A1, CYP1A1, ITCH, TGM1, CCNC, CCKAR, ITGB5, BCKDK, IFNAR1, YRDC, MELK, BABAM2, ASMT, COL10A1, ZNF335, PGAM1, MOG, CDC45, KNL1, MLEC, HBS1L, P2RY13, SYNRG, ANK2,
COCH, RPS6KB1, ZWINT, HNRNPD, RAB27A, ALDOB

Down-regulated or lower (36):
- IDUA (alpha-L-iduronidase)
- IGFBP1 (insulin like growth factor binding protein 1)
- CALY (calcyon neuron specific vesicular protein)
- GFAP (glial fibrillary acidic protein)
- HFE (homeostatic iron regulator)
- TOR1A (torsin family 1 member A)
- PLEKHJ1 (pleckstrin homology domain containing J1)
- COASY (Coenzyme A synthase)
- VAT1 (vesicle amine transport 1)
- ANXA7 (annexin A7)
- PPWD1 (peptidylprolyl isomerase domain and WD repeat containing 1)
- RASGRF1 (Ras protein specific guanine nucleotide releasing factor 1)
- AMOT (angiomotin)
- ACOX1 (acyl-CoA oxidase 1)
- NALF2 (NALCN channel auxiliary factor 2)
- ERLIN1 (ER lipid raft associated 1)
- SOCS2 (suppressor of cytokine signaling 2)
- CTBP2 (C-terminal binding protein 2)
- APOE (apolipoprotein E)
- IL16 (interleukin 16)
- PODNL1 (podocan like 1)
- EDEM3 (ER degradation enhancing alpha-mannosidase like protein 3)
- ADRA1A (adrenoceptor alpha 1A)
- OGFRL1 (opioid growth factor receptor like 1)
- PNLIPRP2 (pancreatic lipase related protein 2 (gene/pseudogene))
- ATXN2L (ataxin 2 like)
- CDC27 (cell division cycle 27)
- C6orf62 (chromosome 6 open reading frame 62)
- ITGB3 (integrin subunit beta 3)
- PVR (PVR cell adhesion molecule)
- CEP97 (centrosomal protein 97)
- CDHR1 (cadherin related family member 1)
- ADCK2 (aarF domain containing kinase 2)
- DR1 (down-regulator of transcription 1)
- NUP188 (nucleoporin 188)
- MAST2 (microtubule associated serine/threonine kinase 2)
